Organism: Homo sapiens
Source: Harmonizome dataset CMAP Signatures of Differentially Expressed Genes for Small Molecules
Set type: small molecule perturbation
Association: gene-small molecule associations by differential expression of gene following small molecule perturbation
Measurement: gene expression by microarray

Increased expression (100):
- ALLC (allantoicase)
- ALOX12P2 (arachidonate 12-lipoxygenase pseudogene 2)
- ALX4 (ALX homeobox 4)
- APOC4 (apolipoprotein C4)
- APOM (apolipoprotein M)
- ARHGEF7 (Rho guanine nucleotide exchange factor 7)
- C19orf73 (chromosome 19 open reading frame 73)
- C2orf68 (chromosome 2 open reading frame 68)
- CACNA1H (calcium voltage-gated channel subunit alpha1 H)
- CDC14A (cell division cycle 14A)
- CFLAR (CASP8 and FADD like apoptosis regulator)
- CHD5 (chromodomain helicase DNA binding protein 5)
- CRISPLD2 (cysteine rich secretory protein LCCL domain containing 2)
- CUL9 (cullin 9)
- CYP26A1 (cytochrome P450 family 26 subfamily A member 1)
- DCAF17 (DDB1 and CUL4 associated factor 17)
- DCT (dopachrome tautomerase)
- DDIT4 (DNA damage inducible transcript 4)
- DGAT1 (diacylglycerol O-acyltransferase 1)
- DIO2 (iodothyronine deiodinase 2)
- DTNA (dystrobrevin alpha)
- DYNC2H1 (dynein cytoplasmic 2 heavy chain 1)
- E2F4 (E2F transcription factor 4)
- EIF4G2 (eukaryotic translation initiation factor 4 gamma 2)
- EPB41L5 (erythrocyte membrane protein band 4.1 like 5)
- EPHA2 (EPH receptor A2)
- EXPH5 (exophilin 5)
- FADS3 (fatty acid desaturase 3)
- FEZ1 (fasciculation and elongation protein zeta 1)
- FOXG1 (forkhead box G1)
- GPR87 (G protein-coupled receptor 87)
- GRK2 (G protein-coupled receptor kinase 2)
- GSTM1 (glutathione S-transferase mu 1)
- H2BC11 (H2B clustered histone 11)
- HFE (homeostatic iron regulator)
- HPS4 (HPS4 biogenesis of lysosomal organelles complex 3 subunit 2)
- IGHG1 (immunoglobulin heavy constant gamma 1 (G1m marker))
- INSIG1 (insulin induced gene 1)
- IRF1 (interferon regulatory factor 1)
- JUN (Jun proto-oncogene, AP-1 transcription factor subunit)
- KCNS1 (potassium voltage-gated channel modifier subfamily S member 1)
- KCTD17 (potassium channel tetramerization domain containing 17)
- KDM5A (lysine demethylase 5A)
- KIZ (kizuna centrosomal protein)
- KLF3 (KLF transcription factor 3)
- KLHL24 (kelch like family member 24)
- LLPH (LLP homolog, long-term synaptic facilitation factor)
- LPAR3 (lysophosphatidic acid receptor 3)
- LPIN1 (lipin 1)
- LSM14B (LSM family member 14B)
- LTBP2 (latent transforming growth factor beta binding protein 2)
- MAGI1 (membrane associated guanylate kinase, WW and PDZ domain containing 1)
- MBD1 (methyl-CpG binding domain protein 1)
- MBOAT7 (membrane bound acylglycerophosphatidylinositol O-acyltransferase MBOAT7)
- MDM2 (MDM2 proto-oncogene)
- MLLT3 (MLLT3 super elongation complex subunit)
- MTMR3 (myotubularin related protein 3)
- MXD3 (MAX dimerization protein 3)
- MYO15A (myosin XVA)
- MYO7A (myosin VIIA)
- MYOF (myoferlin)
- N4BP3 (NEDD4 binding protein 3)
- NEK9 (NIMA related kinase 9)
- NFKBIB (NFKB inhibitor beta)
- PCDHB8 (protocadherin beta 8)
- PCDHGB5 (protocadherin gamma subfamily B, 5)
- PLA2G3 (phospholipase A2 group III)
- PLAC1 (placenta associated 1)
- PLEKHF1 (pleckstrin homology and FYVE domain containing 1)
- PLEKHG3 (pleckstrin homology and RhoGEF domain containing G3)
- PPP2R1A (protein phosphatase 2 scaffold subunit Aalpha)
- PPP3R1 (protein phosphatase 3 regulatory subunit B, alpha)
- PTCRA (pre T cell antigen receptor alpha)
- RBFOX2 (RNA binding fox-1 homolog 2)
- RGS12 (regulator of G protein signaling 12)
- RIPK4 (receptor interacting serine/threonine kinase 4)
- RIPOR1 (RHO family interacting cell polarization regulator 1)
- RNF19B (ring finger protein 19B)
- RUNDC3A (RUN domain containing 3A)
- SCAPER (S-phase cyclin A associated protein in the ER)
- SH3GL3 (SH3 domain containing GRB2 like 3, endophilin A3)
- SIPA1 (signal-induced proliferation-associated 1)
- SLC16A3 (solute carrier family 16 member 3)
- SNAI2 (snail family transcriptional repressor 2)
- SSPN (sarcospan)
- STX2 (syntaxin 2)
- SUGP1 (SURP and G-patch domain containing 1)
- SWAP70 (switching B cell complex subunit SWAP70)
- TAF6L (TATA-box binding protein associated factor 6 like)
- TCP10L (t-complex 10 like)
- TESK2 (testis associated actin remodelling kinase 2)
- TEX15 (testis expressed 15, meiosis and synapsis associated)
- TMEM120B (transmembrane protein 120B)
- TRAK1 (trafficking kinesin protein 1)
- TRIM2 (tripartite motif containing 2)
- TRIM52 (tripartite motif containing 52)
- UPF3A (UPF3A regulator of nonsense mediated mRNA decay)
- USP2 (ubiquitin specific peptidase 2)
- ZNF276 (zinc finger protein 276)
- ZNF571 (zinc finger protein 571)

Decreased expression (98):
- CCDC85C (coiled-coil domain containing 85C)
- ZSCAN9 (zinc finger and SCAN domain containing 9)
- RAP1GAP2 (RAP1 GTPase activating protein 2)
- GPR19 (G protein-coupled receptor 19)
- CBR3 (carbonyl reductase 3)
- C9orf78 (chromosome 9 open reading frame 78)
- SARS2 (seryl-tRNA synthetase 2, mitochondrial)
- CYB5R4 (cytochrome b5 reductase 4)
- METTL2B (methyltransferase 2B, tRNA N3-cytidine)
- ZNF124 (zinc finger protein 124)
- RAB4B (RAB4B, member RAS oncogene family)
- NPY5R (neuropeptide Y receptor Y5)
- PAN2 (poly(A) specific ribonuclease subunit PAN2)
- TRMT2A (tRNA methyltransferase 2A)
- MBTPS2 (membrane bound transcription factor peptidase, site 2)
- COPS7B (COP9 signalosome subunit 7B)
- CUEDC1 (CUE domain containing 1)
- SFT2D2 (SFT2 domain containing 2)
- GALNT14 (polypeptide N-acetylgalactosaminyltransferase 14)
- H2AC17 (H2A clustered histone 17)
- IP6K2 (inositol hexakisphosphate kinase 2)
- H2AC11 (H2A clustered histone 11)
- CAMKMT (calmodulin-lysine N-methyltransferase)
- CORO2A (coronin 2A)
- MTHFSD (methenyltetrahydrofolate synthetase domain containing)
- NUDT13 (nudix hydrolase 13)
- SKA1 (spindle and kinetochore associated complex subunit 1)
- FCHSD2 (FCH and double SH3 domains 2)
- ECHDC2 (enoyl-CoA hydratase domain containing 2)
- FAAP24 (FA core complex associated protein 24)
- MAP9 (microtubule associated protein 9)
- TBL3 (transducin beta like 3)
- SUN2 (Sad1 and UNC84 domain containing 2)
- EIF2B3 (eukaryotic translation initiation factor 2B subunit gamma)
- MICALL2 (MICAL like 2)
- NES (nestin)
- KRT13 (keratin 13)
- PLEKHM2 (pleckstrin homology and RUN domain containing M2)
- SH2D4A (SH2 domain containing 4A)
- STIMATE (STIM activating enhancer)
- ARL15 (ARF like GTPase 15)
- GAN (gigaxonin)
- IFT56 (intraflagellar transport 56)
- ZNF574 (zinc finger protein 574)
- PRKAR1B (protein kinase cAMP-dependent type I regulatory subunit beta)
- WWC2 (WW and C2 domain containing 2)
- RPL23AP32 (ribosomal protein L23a pseudogene 32)
- ARRB2 (arrestin beta 2)
- RUFY2 (RUN and FYVE domain containing 2)
- KIF18B (kinesin family member 18B)
- TEDC2 (tubulin epsilon and delta complex 2)
- ZNF248 (zinc finger protein 248)
- TMEM209 (transmembrane protein 209)
- BMAL2 (basic helix-loop-helix ARNT like 2)
- CHMP6 (charged multivesicular body protein 6)
- RASA2 (RAS p21 protein activator 2)
- IRAK4 (interleukin 1 receptor associated kinase 4)
- TIMM17B (translocase of inner mitochondrial membrane 17B)
- TUBA3C (tubulin alpha 3c)
- MINDY1 (MINDY lysine 48 deubiquitinase 1)
- PIGH (phosphatidylinositol glycan anchor biosynthesis class H)
- OSGEP (O-sialoglycoprotein endopeptidase)
- MUM1
- NDRG1 (N-myc downstream regulated 1)
- MLYCD (malonyl-CoA decarboxylase)
- RRP1 (ribosomal RNA processing 1)
- SHARPIN (SHANK associated RH domain interactor)
- TRAPPC14 (trafficking protein particle complex subunit 14)
- NDUFAF7 (NADH:ubiquinone oxidoreductase complex assembly factor 7)
- ATP8B2 (ATPase phospholipid transporting 8B2)
- PGGT1B (protein geranylgeranyltransferase type I subunit beta)
- H4C11 (H4 clustered histone 11)
- CLUH (CLUH binding protein of NUMT mRNA)
- ELOVL4 (ELOVL fatty acid elongase 4)
- GJA1 (gap junction protein alpha 1)
- ZNF675 (zinc finger protein 675)
- TCTA (T cell leukemia translocation altered)
- PRKX (protein kinase cAMP-dependent X-linked catalytic subunit)
- ZNF226 (zinc finger protein 226)
- FIP1L1 (factor interacting with PAPOLA and CPSF1)
- SLC12A9 (solute carrier family 12 member 9)
- USP5 (ubiquitin specific peptidase 5)
- DCUN1D2 (defective in cullin neddylation 1 domain containing 2)
- DHDDS (dehydrodolichyl diphosphate synthase subunit)
- OPA3 (outer mitochondrial membrane lipid metabolism regulator OPA3)
- LRRC20 (leucine rich repeat containing 20)
- GATB (glutamyl-tRNA amidotransferase subunit B)
- XRCC3 (X-ray repair cross complementing 3)
- TUBGCP5 (tubulin gamma complex component 5)
- EVPL (envoplakin)
- SIRT2 (sirtuin 2)
- BACE1 (beta-secretase 1)
- ASB7 (ankyrin repeat and SOCS box containing 7)
- EYA2 (EYA transcriptional coactivator and phosphatase 2)
- CEBPA (CCAAT enhancer binding protein alpha)
- SUZ12P1 (SUZ12 pseudogene 1)
- ZNF365 (zinc finger protein 365)
- TMEM115 (transmembrane protein 115)

Gene list: homochlorcyclizine-7417
